Organism: Homo sapiens
Source: Enrichr library RummaGEO DrugPerturbations 2025
Set type: genes differentially expressed after treatment with a drug or compound
Resource: https://rummageo.com/

Up-regulated or higher (54):
- ALOX5 (arachidonate 5-lipoxygenase)
- AP4M1 (adaptor related protein complex 4 subunit mu 1)
- C11orf68 (chromosome 11 open reading frame 68)
- C17orf67 (chromosome 17 open reading frame 67)
- CCDC43 (coiled-coil domain containing 43)
- CHRNG (cholinergic receptor nicotinic gamma subunit)
- DENND1C (DENN domain containing 1C)
- DHRSX (dehydrogenase/reductase X-linked)
- DTL (denticleless E3 ubiquitin protein ligase adapter)
- ECHDC1 (ethylmalonyl-CoA decarboxylase 1)
- ELAC1 (elaC ribonuclease Z 1)
- EPB41L2 (erythrocyte membrane protein band 4.1 like 2)
- EXOC6 (exocyst complex component 6)
- FAHD1 (FAH domain containing oxaloacetate decarboxylase 1)
- FAM111A (FAM111 trypsin like peptidase A)
- FGFBP3 (fibroblast growth factor binding protein 3)
- FPGT (fucose-1-phosphate guanylyltransferase)
- JMJD1C (jumonji domain containing 1C)
- KANK1 (KN motif and ankyrin repeat domains 1)
- MNDA (myeloid cell nuclear differentiation antigen)
- MSTO1 (misato mitochondrial distribution and morphology regulator 1)
- MTHFD2L (methylenetetrahydrofolate dehydrogenase (NADP+ dependent) 2 like)
- NAPEPLD (N-acyl phosphatidylethanolamine phospholipase D)
- NOC4L (nucleolar complex associated 4 homolog)
- OPN3 (opsin 3)
- P2RX7 (purinergic receptor P2X 7)
- PARG (poly(ADP-ribose) glycohydrolase)
- PCGF5 (polycomb group ring finger 5)
- PDCL (phosducin like)
- PIEZO2 (piezo type mechanosensitive ion channel component 2)
- PLPP5 (phospholipid phosphatase 5)
- PSME4 (proteasome activator subunit 4)
- RHOT1 (ras homolog family member T1)
- RIN1 (Ras and Rab interactor 1)
- RPUSD1 (RNA pseudouridine synthase domain containing 1)
- SIK2 (salt inducible kinase 2)
- SIRAL2 (SIR2 antiphage like 2)
- SLC33A2 (solute carrier family 33 member 2)
- SLC71A2 (solute carrier family 71 member 2)
- SLC9D1 (solute carrier family 9 member D1)
- SNX29 (sorting nexin 29)
- STAM2 (signal transducing adaptor molecule 2)
- STAP1 (signal transducing adaptor family member 1)
- TBC1D23 (TBC1 domain family member 23)
- TIFA (TRAF interacting protein with forkhead associated domain)
- TMEM64 (transmembrane protein 64)
- TOMM34 (translocase of outer mitochondrial membrane 34)
- UBE2C (ubiquitin conjugating enzyme E2 C)
- UCK2 (uridine-cytidine kinase 2)
- UMAD1 (UBAP1-MVB12-associated (UMA) domain containing 1)
- VPS33B (VPS33B late endosome and lysosome associated)
- ZBED4 (zinc finger BED-type containing 4)
- ZNF350 (zinc finger protein 350)
- ZNF618 (zinc finger protein 618)

Down-regulated or lower (113):
MUTYH, STAT5B, IFT38, RPS18, ZNF200, MS4A7, RPL32, AKAP17A, WAPL, SLC5A3, FTL, SHQ1, CEP295, ERI2, CYBB, MSRB2, RNF141, CEP350, ZNF224, PUS7L, RACK1, RB1CC1, KIAA0825, EEF1A1, ATXN3,
MRPL13, PNPLA8, RPS27A, SCO2, HEBP2, ACTG1, SUN1, ZNF689, CXXC1, CEP164, CD163, NUP50, HSDL2, FGF23, PTCD2, ACTR6, RPL7, RPL11, ZMYM6, ECPAS, FTH1, SURF1, CPA4, GLTP, RPS4X,
EEF1G, RNF11, WWOX, PPP3CB, PLAUR, ANXA9, ERC1, RPL5, CREB3L2, TASP1, ZNF141, NEFH, CD86, ALOX5AP, CCL22, PROC, SLC25A36, DBF4, EXOC1, RASGRP3, YIPF6, RPS24, NFATC2IP, ZGPAT, BLOC1S3,
KBTBD3, HMBOX1, SLC22A16, ARMC10, RPL12, TTLL1, RPL26, IFNGR2, ENPP2, CTSH, MRC1, RNASE1, ZCCHC10, UACA, ESCO1, GIMAP6, TPT1, ZNF660, IFI30, RPL19, GINS2, GAPDH, IL1R2, PRKCB, LTC4S,
RNF168, ALDH1A1, AP1S2, RASSF4, MRPL46, MT1G, LYN, ZNF236, AGPS, CDK17, SMIM8, RESF1, RPS3A

Gene set: GSE86021 0 V 3 CRENOLANIB HUMAN
Study: GSE86021
